# LJP006 HCC515 24H-BI-2536-3.33

Organism: Homo sapiens
Source: Enrichr library LINCS L1000 Chem Pert
Set type: genes differentially expressed after treatment with a drug or compound
Resource: https://clue.io/

Up-regulated or higher (102):
ABAT ADCY9 ADRB2 ALDH6A1 ALDOC ANOS1 ASMTL BEX1 CACNA2D2 CALCA CCDC92 CCNG2 CD24 CD9 CDC25B COL4A5 CX3CR1 CYB5R1 CYP51A1 DDX3Y DNAJC6 DSP ENPP1 EPHX1 ETNPPL
FBN2 FDFT1 FTH1 GAS6 GSN H1-2 H2AC6 H2BC12 H2BC12L H2BC21 H2BC4 H2BC5 H2BC8 H3C10 H4C8 HDAC6 HMG20B HMGCS1 IDI1 IER5 IFI27 IFI6 IFIT1 INSIG1 IRF9
ISG15 KLHL24 KRT5 KRT6A LAMP1 LMO3 LSS MAOA MME MSMO1 MTSS1 MYBL1 MYO6 NAT1 NDNF NEBL NFATC3 NOTCH1 NXN ODC1 OSR2 PAPSS1 PIK3R3 PLD3 RGS10
RGS13 RHOA RSRP1 SAT1 SC5D SCD SERINC5 SERPINI1 SFTPD SH3BGRL SH3BP5 SIX1 SLC34A2 SQLE SRPK2 STXBP1 SULT1C2 TCF4 TIPARP TPST2 TRPS1 TUBB2A TUBB3 UCP2 WASHC4
WDR47 YPEL5

Down-regulated or lower (118):
- TP53 (tumor protein p53)
- GALNT12 (polypeptide N-acetylgalactosaminyltransferase 12)
- CCL2 (C-C motif chemokine ligand 2)
- APOBEC3B (apolipoprotein B mRNA editing enzyme catalytic subunit 3B)
- MAFF (MAF bZIP transcription factor F)
- AKAP7 (A-kinase anchoring protein 7)
- NETO2 (neuropilin and tolloid like 2)
- PDE4B (phosphodiesterase 4B)
- MOCOS (molybdenum cofactor sulfurase)
- LTF (lactotransferrin)
- HMGCS2 (3-hydroxy-3-methylglutaryl-CoA synthase 2)
- ATF1 (activating transcription factor 1)
- ELF3 (E74 like ETS transcription factor 3)
- PTGIS (prostaglandin I2 synthase)
- MCM2 (minichromosome maintenance complex component 2)
- COL4A1 (collagen type IV alpha 1 chain)
- CXCL2 (C-X-C motif chemokine ligand 2)
- PRIM1 (DNA primase subunit 1)
- MYC (MYC proto-oncogene, bHLH transcription factor)
- OLFM4 (olfactomedin 4)
- NIBAN1 (niban apoptosis regulator 1)
- CCL8 (C-C motif chemokine ligand 8)
- SORBS2 (sorbin and SH3 domain containing 2)
- GUCY1A1 (guanylate cyclase 1 soluble subunit alpha 1)
- TNFAIP2 (TNF alpha induced protein 2)
- CXCL14 (C-X-C motif chemokine ligand 14)
- STEAP1 (STEAP family member 1)
- SLC5A6 (solute carrier family 5 member 6)
- CDK4 (cyclin dependent kinase 4)
- CDC25A (cell division cycle 25A)
- MCM3 (minichromosome maintenance complex component 3)
- NID1 (nidogen 1)
- POLE2 (DNA polymerase epsilon 2, accessory subunit)
- C3 (complement C3)
- TFPI2 (tissue factor pathway inhibitor 2)
- FKBP11 (FKBP prolyl isomerase 11)
- PLAAT3 (phospholipase A and acyltransferase 3)
- MCM5 (minichromosome maintenance complex component 5)
- SLCO4A1 (solute carrier organic anion transporter family member 4A1)
- IARS2 (isoleucyl-tRNA synthetase 2, mitochondrial)
- STK10 (serine/threonine kinase 10)
- LY6E (lymphocyte antigen 6 family member E)
- PROM1 (prominin 1)
- RAB25 (RAB25, member RAS oncogene family)
- LCP2 (lymphocyte cytosolic protein 2)
- GALNT3 (polypeptide N-acetylgalactosaminyltransferase 3)
- ELP5 (elongator acetyltransferase complex subunit 5)
- GBP2 (guanylate binding protein 2)
- FXYD5 (FXYD domain containing ion transport regulator 5)
- GNG11 (G protein subunit gamma 11)
- GRB7 (growth factor receptor bound protein 7)
- CXCL12 (C-X-C motif chemokine ligand 12)
- S100P (S100 calcium binding protein P)
- PLAC8 (placenta associated 8)
- PPARG (peroxisome proliferator activated receptor gamma)
- PLAAT4 (phospholipase A and acyltransferase 4)
- TNC (tenascin C)
- SPRY1 (sprouty RTK signaling antagonist 1)
- FOSL1 (FOS like 1, AP-1 transcription factor subunit)
- GBP1 (guanylate binding protein 1)
- COL4A2 (collagen type IV alpha 2 chain)
- PCOLCE (procollagen C-endopeptidase enhancer)
- BATF3 (basic leucine zipper ATF-like transcription factor 3)
- HOXB7 (homeobox B7)
- PRPS2 (phosphoribosyl pyrophosphate synthetase 2)
- MXRA5 (matrix remodeling associated 5)
- CXCL8 (C-X-C motif chemokine ligand 8)
- F12 (coagulation factor XII)
- IFRD2 (interferon related developmental regulator 2)
- F2RL1 (F2R like trypsin receptor 1)
- DTL (denticleless E3 ubiquitin protein ligase adapter)
- HMGA1 (high mobility group AT-hook 1)
- TSPAN8 (tetraspanin 8)
- CD200 (CD200 molecule)
- PSCA (prostate stem cell antigen)
- SERPINE2 (serpin family E member 2)
- NRN1 (neuritin 1)
- IGFBP3 (insulin like growth factor binding protein 3)
- IL2RB (interleukin 2 receptor subunit beta)
- MCM6 (minichromosome maintenance complex component 6)
- PLSCR4 (phospholipid scramblase 4)
- KRT18 (keratin 18)
- LOX (lysyl oxidase)
- LIF (LIF interleukin 6 family cytokine)
- VCAN (versican)
- RGS2 (regulator of G protein signaling 2)
- FHL2 (four and a half LIM domains 2)
- WWTR1 (WW domain containing transcription regulator 1)
- ALDH1A3 (aldehyde dehydrogenase 1 family member A3)
- RBMS1 (RNA binding motif single stranded interacting protein 1)
- NNMT (nicotinamide N-methyltransferase)
- INPP4B (inositol polyphosphate-4-phosphatase type II B)
- TM4SF1 (transmembrane 4 L six family member 1)
- TMEM97 (transmembrane protein 97)
- TNFAIP6 (TNF alpha induced protein 6)
- CFI (complement factor I)
- MTHFD1 (methylenetetrahydrofolate dehydrogenase, cyclohydrolase and formyltetrahydrofolate synthetase 1)
- ADAM12 (ADAM metallopeptidase domain 12)
- SPRY2 (sprouty RTK signaling antagonist 2)
- SERPING1 (serpin family G member 1)
- RPS11 (ribosomal protein S11)
- PSMB8 (proteasome 20S subunit beta 8)
- GNG12 (G protein subunit gamma 12)
- RPP25 (ribonuclease P/MRP subunit p25)
- SPINK1 (serine peptidase inhibitor Kazal type 1)
- NOP16 (NOP16 nucleolar protein)
- IGFBP4 (insulin like growth factor binding protein 4)
- C1S (complement C1s)
- INAVA (innate immunity activator)
- CXCL1 (C-X-C motif chemokine ligand 1)
- UCK2 (uridine-cytidine kinase 2)
- PHLDA1 (pleckstrin homology like domain family A member 1)
- PTGES (prostaglandin E synthase)
- C1R (complement C1r)
- CYB561 (cytochrome b561)
- MAPK13 (mitogen-activated protein kinase 13)
- IFI16 (interferon gamma inducible protein 16)
- HBB (hemoglobin subunit beta)
